Organism: Homo sapiens
Source: Enrichr library Table Mining of CRISPR Studies
Set type: hits from tables of published CRISPR screens

Genes (11):
ADGRV1, CTNNA3, EGFR, HBB, PPP4R3B, PTPRD, SLC9A6, TEX41, TTC28, TTLL7, ZGRF1

Gene list: Talens recognition ivs hbb sites, PMC4496796 (Table2)
Study: PMC4496796
